PPIG
Homo sapiens, Harmonizome dataset LINCS L1000 CMAP CRISPR Knockout Consensus Signatures

peptidylprolyl isomerase G (cyclophilin G).  (NCBI Entrez Gene Database, 9360)

Link: https://ncbi.nlm.nih.gov/gene/9360
Set type: gene perturbation
Association: gene-gene associations by differential expression of gene A following perturbation of gene B
Measurement: gene expression by L1000 assay

Increased expression (250):
PCNA, KRT18, SIRT3, H1-0, ID1, PCK2, ABHD4, ADM, IKBKE, DNAJA3, COL9A3, ASS1, FABP1, CADM1, PLS3, RHOBTB3, DHRS2, SIK1, CD9, RNPS1, EPHB2, BASP1, IGFBP5, BMP2, TAGLN,
GPX2, NEAT1, IL32, JUP, NFKBIE, UGT2B17, SERPINA1, SLC38A1, ID3, DUSP2, PXDN, SDC2, CRABP1, BEX3, FGFBP1, MTF2, MN1, HNRNPA0, HMGCS2, MT1E, DEFA5, STAB1, TNS3, DYNC1LI2, DGKD,
ACSL5, SPINK1, PHLDA1, SPRR3, DEFA6, IFITM1, PDE10A, HBEGF, LRP8, ALB, CTSB, STC2, PRDX1, LMO2, PDGFD, CDS2, HSPA5, COMP, CSRP1, PCLAF, CD14, HBD, EIF5A, TNFRSF10B, NOP56,
FN1, ABCC1, SLC2A3, PCDH9, TGFBI, PEG10, SULF1, CLTB, SLC7A11, SGCE, POU2AF1, CDH17, PHACTR2, JUNB, TYMS, MKNK2, MT1F, LOXL2, EIF5B, SLC75A1, XPO7, ZNF160, OXA1L, FNDC3B, KRT8,
IGFBP6, SLC39A14, GBP2, COL5A2, LTBP2, PFKFB3, LIPG, AUTS2, DPYSL3, SLC35D1, CENPE, TPD52L2, HMOX2, MRC2, AKR1C1, SLCO4A1, TFF3, AKR1B10, AKR1C2, PLEKHM1, ARHGEF40, TNFRSF1A, MT1H, NPTN, SPINK4,
ABLIM1, CXCL10, CREB3L2, C1S, CDA, LRRC8D, ENTPD4, CHD4, GABRE, DTX4, ISG15, BTF3P11, MAFG, SLC4A1, CRABP2, GRN, RGS13, ZMIZ1, ZNF721, EML3, PPARG, CPE, MIR22HG, KLF7, REG3A,
FGFR1, SPOCK2, MTUS1, GALNT2, MMP2, C1R, CD320, TBL1X, CEACAM5, MICAL2, LGALS3BP, CD72, MBOAT7, EMP1, KRT20, EPHA2, CBS, RGS16, BID, HMOX1, THBS4, SLC7A5, AREG, TMEM204, FGA,
KCNJ2, HAUS2, CYP27B1, CA12, RFC5, HNRNPM, CTSZ, KRT7, PLXND1, ABAT, SLC3A2, RASSF2, SLC2A6, HIRA, ESF1, BCL3, CLU, SLC2A1, CELF1, TUBB2B, CNOT7, BMP4, KLK12, PLAUR, SORL1,
ANKRD11, TPBG, ADCY9, ZNF281, TCF7, IFI44L, DDX21, SERPINB5, CDKN2A, EPHB3, TSPAN5, IDH3B, MAB21L2, ZG16, SLC16A1, SFRP4, SLCO1B3, S100A10, TGIF1, FOSB, SLC36A1, THOC2, DDRGK1, MX1, MX2,
PTCH1, CDC42, BRD2, HEATR1, PAX5, CEACAM7, WT1, FXYD5, PDPK1, BST2, PTPRA, SNRPB, ZFHX4, LMNB1, TSC22D1, PPIB, AEBP1, MTARC1, MUC2, UCHL1, IL1RN, PPFIA1, NFATC1, ATP9A, IFI30

Decreased expression (250):
LTF, CDCA4, SCGB2A1, SCGB1D2, GRB14, TBC1D9, SRPX, SNX10, DEGS1, RAB38, RGS10, MLPH, ASRGL1, PDZRN3, CETN2, APOD, CAV2, CPVL, ZDHHC11, PAK1, CEP15, PDZK1, ANXA4, CALML5, CCL15,
SLC1A1, GPNMB, AHNAK2, NEFH, ADI1, CHRDL1, SLC15A2, SLC3A1, GALNT11, PLA1A, MSMB, CPM, BBOF1, PRUNE2, TPPP3, LCN2, SHTN1, SLC47A1, UGCG, CAV1, ACP3, S100A8, ITGA4, AAMDC, GUCY1B1,
TMSB15A, STEAP1, ARMCX2, SCGB2A2, MLF1, CRYM, HLA-DQA1, ENPP4, STK26, TXNIP, BEX4, GALC, QPCT, ELOVL4, BEX1, ARMCX1, AOX1, OSR2, HOMER2, DES, FABP7, CLCA2, PAPSS2, KLK2, RAMP1,
NXN, UCP2, CCR2, NVL, AZGP1, P2RY14, REEP1, PLEKHF2, ALDH1A2, TUBA1A, SIDT1, ADAMTS1, FXYD2, CASP10, SCGB1A1, DPP4, DEFB1, COL4A3, TEX30, TBC1D15, IL33, HOXB2, COL21A1, MEIS2, SRC,
CD1E, EAPP, DEPTOR, PRKCB, SOAT1, AMDHD2, GREB1, NME5, RDX, GSTO1, ECI2, EGFL6, FADS1, ENPP2, WNT5A, CST6, AKAP7, HDAC9, APOBEC3G, SLPI, FAM149A, BHLHE41, RADX, YPEL5, KLK11,
RLIG1, ADRA2A, CNPY3, HMGCS1, RASGRP1, LAMP3, NUSAP1, DYNC2H1, SDHAF3, TSPAN13, BIRC3, LGALS13, S100A7, CTSV, CCDC91, CYCS, DYNLT3, SELPLG, TMC5, GPC4, NME4, TFPI2, SLC4A4, DAB2, MS4A6A,
TSPAN1, YEATS4, LPXN, DEFA4, SPA17, TLCD3A, HSF2, FXYD3, PPP2R3A, TMEM168, WFDC2, KLK3, VANGL1, VRK1, WWOX, ORC5, MCOLN3, HDDC2, HMGN4, MGST3, ID4, BMI1, SELL, THAP12, APLP2,
CTSK, IRX5, LGALS2, SRGN, CRISP3, AMD1, LGR5, KLF11, KIF3A, TRAPPC2L, CD52, RAB33A, S100P, PROM1, TACSTD2, PREPL, RNF144A, RHOB, HAS2, MATCAP2, CMC2, ZBBX, APPBP2, FBXO5, POMZP3,
EAF2, MEF2C, GLO1, ACP5, MYCL, GRIA2, ESR1, TKTL1, NUDT11, MANSC1, PPP1CB, PALMD, MORC4, CSF2RA, FRG1, CD1C, ST6GALNAC2, ZBTB18, SPAG1, ADH1B, PTPRZ1, PLGRKT, VAV3, TMEM14B, SNHG32,
PAGE4, ASNSD1, TMEM231, MS4A4A, PIP5K1B, FBXO28, MNS1, SETMAR, VPS45, SCUBE2, VAMP4, RXYLT1, SIVA1, ARHGAP29, NME7, OSTM1, TMPRSS4, PRKAR2B, NAE1, SHROOM2, NR0B1, RPS4Y1, PERP, B9D1, BCHE
